Silenced gene: LSM14A
Species: Homo sapiens
Database: CM4AI KOLF21J CRISPRi Gene Perturbation Atlas, Harmonizome

Up-regulated genes (232):
ABCA8, ABRA, ACOT1, ACOX2, ACP7, ACTR1B, ADAM21, ADGRD1, AMZ2, ANGPTL4, ARFGEF3, ASB18, ATG4A, ATP7A, AVL9, B4GALNT1, BHLHA15, BMX, C13orf46, C17orf113, C1orf167, C1orf232, C1QTNF1, C20orf204, C22orf42,
C2orf72, C5orf58, CAVIN3, CBLN3, CCL5, CCN1, CD226, CD68, CD86, CEP350, CES3, CHRNA1, CLEC2A, CLEC4D, CNOT7, COL15A1, CPHXL2, CPN2, CPZ, CR2, CRACDL, CRH, CYP2A6, CYP3A4, CYP4B1,
DDC, DEFB107B, DEFB131B, DET1, DLK1, DNAJB13, DSE, DSG3, DUXA, ELAVL4, EPHA10, EPHA7, ERFE, ERFL, ERICH4, ESPNL, ETHE1, EXOC3L4, EXTL1, FAM167B, FAM43A, FBP2, FGF3, FIP1L1, FOXD1,
FOXP3, FRMPD1, GFAP, GIMAP4, GJB6, GOLGA8N, GP1BB, GPR6, GPR75, H1-6, H2BC1, H2BW2, H3-7, HCK, HCRTR2, HJV, HLA-G, HNF1A, HS3ST6, HSPA1L, HTR1B, HYCC1, IDI2, IL17REL, IL22RA1,
ITGA11, ITGB7, ITGBL1, JAML, KCNJ9, KCTD4, KLK7, KRTAP5-2, LANCL3, LHFPL5, LHX5, LORICRIN, LRG1, LRRC61, MAGEA4, MCOLN3, MDGA1, MEIS1, MEP1A, MEP1B, MFAP3, MFSD6L, MGARP, MS4A15, MS4A6E,
MSX1, MSX2, MTCH2, MUSK, MYH13, MYOCOS, NKX3-1, NME5, NOX3, NPFF, NPHP1, NPY2R, NR0B1, NUPR1, NXNL1, OLAH, OR2T8, OR51B5, OR52N2, OTOP2, P2RY8, PCDHA4, PCDHGA10, PCDHGB1, PCDHGC3,
PDE6A, PDILT, PDZD9, PEA15, PGAM2, PHF10, PIGX, PIWIL2, PIWIL3, PLCD4, PLEKHG5, PLVAP, PODN, POSTN, POU1F1, POU3F2, POU5F2, PPP1CB, PRDM16, PRKCE, PRR15L, PRR29, PRRX1, PRSS22, PRSS27,
PSKH2, PTGER1, PTH1R, PYCR2, RAB30, RAD17, RASGRF1, RBM33, RBP2, REEP3, RHOV, RND1, S100A3, SCAMP4, SCARA5, SCIN, SCO1, SEMA4C, SERINC2, SFRP4, SLC22A16, SLC26A9, SLC44A1, SLCO2B1, SMIM22,
SPX, SRARP, ST6GALNAC2, STX19, SULT1A2, SYNE3, SYNGAP1, TACR2, TBC1D3B, TBK1, TERB1, TEX13C, TGFB3, THRSP, THSD7A, THTPA, TINCR, TLE3, TMC8, TMEM179, TMEM244, TMEM255A, TMEM89, TPD52, TRIM7,
TRIM73, TSPAN8, TTC22, UPK1A, VTN, ZNF48, ZNF786
